Set: WYE-354
Species: Homo sapiens
Database: Enrichr library LINCS L1000 Chem Pert Consensus Sigs
Set type: genes differentially expressed after treatment with a drug or compound
Resource: https://maayanlab.cloud/sigcom-lincs/#/Download

Up-regulated or higher (245):
SEC14L1, F2R, RNASET2, FNBP1, MACF1, LETMD1, BCL2L1, POLD4, CCNG2, TGM2, CDK5RAP3, PPP2R5C, TPP1, SPSB3, RPL36, FZD6, AQP1, ANXA4, MTMR11, ZNF83, SQOR, EIF3E, TMEM63A, FZD5, BTBD3,
TXNIP, COL18A1, VPS13C, CD55, GOLGA8A, CYBA, CALCOCO1, CAMLG, MTUS1, DYNC1H1, SMAGP, VWF, ZNF638, NBR1, INHBB, EIF2D, VNN1, AUH, RASGRP1, SECISBP2L, IRS2, F2RL1, MET, RBMX, PTPN12,
IMPDH2, ABCA1, DEPP1, GRN, SORL1, EFNA1, ITGB5, LIMS1, PACS2, PLXND1, FOXN3, DKK1, IGF1R, ETHE1, PILRB, HOXB6, PSMG2, RGS10, HMGA1, ABCC3, EIF3H, ATP5MC2, CEP68, EPCAM, OSBPL3,
MYC, PCM1, GUSB, CBLB, DKK3, PABPC3, AMOTL2, KLHL21, GCC2, CD44, PPP1R13L, TM4SF1, MYRF, PROM1, KRT23, SMAD3, HBP1, PHF3, ITPR3, VPS51, HSD17B2, KYAT3, BRD8, CEP170, JUP,
RALBP1, TCF25, DEPTOR, ST18, OXTR, PCBP2, RPL26, IRS1, GPX4, PTCH1, GOLGA8H, ERBB2, STX7, IGBP1, LY75, NAV2, FLNB, CREBL2, RPS6KA2, ADGRG6, ANKRA2, DSG2, KLHDC2, NT5E, SMYD2,
IGFBP1, SLC35E2B, NPIPA1, EIF3D, KCNN4, KDM7A, IGF2BP3, CCN2, CCNG1, AP2A2, CIRBP, PDGFC, ITGA3, ATP9A, CENPF, PHIP, TNS3, CCN3, PCMTD2, PIK3IP1, VPS41, WNK1, DUSP4, CAVIN2, CTDSP1,
ERBB3, TNFSF10, DNAJA3, HIP1R, DST, KIF13B, DOCK9, PRSS23, TOP2A, HDAC5, SYF2, DGLUCY, IFITM1, DUSP6, CHN2, MVP, CRBN, RGL2, RGS5, KLF7, EIF3F, CDIPT, FXYD2, VAT1, MYO1D,
C2CD5, CDC42BPB, AMDHD2, WDR45, RAPGEF5, GABRP, LGALS3, AKT3, HSD17B11, ENPP2, CAV2, LGALS4, CST1, CAPN3, AMIGO2, TOMM20, SKAP2, GPR37, TM4SF4, PABPC4, SLC38A2, DAPK1, TIMM9, NOP53, CDC25B,
ITGA6, MYOF, FGFR3, IVNS1ABP, RETREG2, ASPM, AHNAK, TFPI, CD2AP, CDK19, MGLL, FST, CDK7, JADE2, EIF4B, EIF3G, EGFR, STAT6, PAN2, HMGA2, PDCD4, CAMK2N1, SULT1C2, MMP7, KLF6,
ZNF277, RAB40B, PGLS, COQ8A, WDR13, RAP1GAP2, MARF1, PDGFD, RPL14, HNMT, TMEM140, ABCG1, ZNF185, CCDC28A, SOX4, TSPAN4, PKP4, POLR1D, MTA1, TLE1

Down-regulated or lower (243):
ABCB6, ABCG2, ACAT2, ADGRG2, AGO3, AK1, AK4, AKIRIN1, AKR1B10, AKR1C1, AKR1C2, ALDH3A1, ALDH3A2, ALDOC, ALG8, ALOX5AP, AMD1, AMMECR1, AQP3, AR, ARF3, ARG2, ARMCX3, ARPC5L, ASNS,
ATF3, ATG101, BAG3, BCHE, BTG2, BTG3, CBR1, CCL20, CCND2, CD83, CDC25A, CDC6, CDC7, CEBPG, CENPX, CES1, CETN2, CHAC1, CHORDC1, CKAP4, CNN3, COL4A5, COL5A1, CPE, CSRP1,
CSRP2, CSTA, CTPS1, CXCL1, CXCL8, CYB5A, CYCS, CYP4B1, DCXR, DDIT4, DDX3Y, DERL2, DHCR24, DHCR7, DNAJA1, DNAJB1, DNAJB9, DPT, DUSP2, EAF2, EBP, ECM1, EED, EIF1AY, EIF4A3,
EIF4EBP1, ELOVL5, ELOVL6, ENAH, FADS1, FADS2, FAM162A, FASN, FASTKD5, FDFT1, FEN1, FGG, FKBP11, FKBP14, FOLR1, G0S2, G6PD, GAL, GATAD2A, GCLM, GEM, GLA, GRB2, GSK3B, GSR,
GSTA1, GSTA4, GSTT1, GTPBP4, HIGD1A, HILPDA, HMGCS1, HMOX1, HNRNPAB, HSPA14, HSPA1A, HSPA5, HSPB8, HSPE1, HSPH1, IDH3A, IDI1, IL1B, IL1RN, INSIG1, ISG20L2, ITM2A, JMJD6, KDELR2, KDM5D,
KRT10, KRT13, LAPTM4B, LMO4, LRP8, LRRC59, LSM1, LTB, LTF, MAK16, MANF, MAPRE1, MCM10, ME1, MFAP4, MLLT11, MMP9, MSMO1, MTHFD2, MTRR, MYCBP, NAT1, NDUFA6, NDUFAB1, NDUFS6,
NELL2, NKX3-1, NME1, NOP16, NSDHL, NUCB2, NUP58, NXT1, OAT, ODC1, OGFOD1, OLFML3, P4HA1, P4HA2, PANX1, PARM1, PARP2, PCNA, PCOLCE2, PCP4, PDE8B, PDSS1, PELO, PFKFB3, PFN2,
PGAM1, PHGDH, PIR, PLOD2, PMAIP1, PNP, POP5, POU2AF1, PPIC, PPIF, PPP1R3C, PRDX2, PRPS1, PSAT1, PSMD12, PSMD14, PSMD2, PSPH, PTS, PYCR1, RAB5IF, RANBP1, RDH11, REEP1, RIT1,
RNASE2, RPS4Y1, RPS6KA1, S100A8, S100A9, SAR1B, SCD, SDF2L1, SEC13, SEC24D, SELENBP1, SELENOT, SERP1, SERPINB2, SERPINH1, SKP2, SLC2A3, SLC31A1, SLC39A14, SLC7A5, SNRPA1, SPTSSA, SQLE, SRPRB, SSR1,
SSX2IP, TCEAL9, TDG, TENT5A, TFRC, TIGAR, TIMM17A, TIMM8B, TIMP4, TK1, TMEM45A, TMEM47, TNFAIP3, TRIM16, UCHL3, UGDH, WT1, YRDC
